CRCGN008_HEPG2_24H:D05
Homo sapiens, Harmonizome dataset Carcinogenome Chemical Perturbation Carcinogenicity Signatures

tetrakis(hydroxymethyl)phosphonium sulfate 2.52 um perturbation at 24 h in HEPG2 (Carcinogenome)

Set type: small molecule perturbation
Association: gene-small molecule perturbation associations by differential expression of gene following small molecule perturbation
Measurement: gene expression by L1000 assay

Increased expression (42):
CARMIL1, MLLT11, HERC6, C2CD2, STK10, NR1H2, PEX11A, EGF, CXCL2, CBR3, CDCA4, ZNF589, STXBP1, FCHO1, CCNF, CCL2, CHN1, PRR15L, ADAT1, PAF1, MYBPC1, CDPF1, EVL, MAPK12, SIRT3,
HSPA1A, METRN, LPCAT3, GABARAPL1, GLTP, NCOA3, SFTPB, TLR4, TCAP, RIC8A, WASF3, APPL2, FOXK2, GOLM1, HSDL2, PSMA1, MYOM2

Decreased expression (22):
- CD320 (CD320 molecule)
- TRIB3 (tribbles pseudokinase 3)
- FAIM (Fas apoptotic inhibitory molecule)
- DHRS7 (dehydrogenase/reductase 7)
- IARS2 (isoleucyl-tRNA synthetase 2, mitochondrial)
- CCNB2 (cyclin B2)
- CDC20 (cell division cycle 20)
- FGFR4 (fibroblast growth factor receptor 4)
- NGRN (neugrin, neurite outgrowth associated)
- PKIG (cAMP-dependent protein kinase inhibitor gamma)
- SCAND1 (SCAN domain containing 1)
- OXA1L (OXA1L mitochondrial inner membrane insertase)
- CLIC4 (CLIC family member 4)
- LSM5 (LSM5 homolog, U6 small nuclear RNA and mRNA degradation associated)
- PTPRK (protein tyrosine phosphatase receptor type K)
- ERO1A (endoplasmic reticulum oxidoreductase 1 alpha)
- ST6GALNAC2 (ST6 N-acetylgalactosaminide alpha-2,6-sialyltransferase 2)
- ZW10 (zw10 kinetochore protein)
- ADIRF (adipogenesis regulatory factor)
- INTS15 (integrator complex subunit 15)
- RWDD1 (RWD domain containing 1)
- CA9 (carbonic anhydrase 9)
